# LJP005 HEPG2 24H-barasertib-0.37

Organism: Homo sapiens
Source: Enrichr library LINCS L1000 Chem Pert
Set type: genes differentially expressed after treatment with a drug or compound
Resource: https://clue.io/

Up-regulated or higher (35):
ABCG1, AKAP12, AOC1, BHLHE41, C5AR1, CD9, CXCL10, DNAJC12, DUSP1, GBP2, HSP90AB1, HSPA2, KCNMA1, KLF9, MAL, MS4A4A, MTSS1, NTRK2, PAWR, PBX1, PFKL, PSD3, S100A2, SCGB2A2, SLC12A2,
SLC39A8, SMPDL3A, SPON1, TOX3, TPBG, TTC3, TXNIP, VAV3, ZMAT3, ZNF91

Down-regulated or lower (24):
ANXA3, CLIC3, CTSG, CD93, NME4, LGALS3, MSX1, BID, SEL1L3, CD44, TRIB3, CFB, ADGRL2, AGT, NPY, SLPI, ASS1, TACSTD2, RBP1, IFI30, NSG1, DNAJA3, CRABP1, SMYD2
